Organism: Homo sapiens
Source: Enrichr library LINCS L1000 Chem Pert
Set type: genes differentially expressed after treatment with a drug or compound
Resource: https://clue.io/

Up-regulated or higher (83):
ADA, ADIRF, ANK2, AOX1, AQP3, C7, CA12, CD24, CFD, CLCA4, CLDN10, CREG1, CRLF1, CSTA, CXADR, CXCL14, CYFIP2, DEFB1, DHCR24, DUSP22, EFNA1, EGFR, ENPP2, EPHA3, F13A1,
FAM117A, FOXO4, GLS, GULP1, H1-2, H2AC6, H2BC12, H2BC5, HNMT, HOMER3, HOPX, HSPB8, IGFBP5, IGL, ISG15, KRT14, LTBP1, LUM, LYRM1, MAN1A1, NDRG1, NUPR1, OGT, PAN2, PDZK1,
PEG3, PLIN2, PMAIP1, PTGDS, RASGRP1, RIDA, RORA, RPS6KA2, S100A14, S100A8, S100A9, SELENOP, SERPINB1, SERPINB3, SLC7A11, SOD2, SORL1, SOX4, SPON1, SPRR1A, SPRR1B, SST, TBL1X, TFF3, THY1,
TMPRSS3, TMSB15A, TMT1A, TNNC2, TOB1, TSC22D3, WIPI1, ZDHHC11

Down-regulated or lower (41):
MYO10, WEE1, MELK, AKAP7, CDC42, DNAJC9, TUBB, FOSL1, CDK1, NUP205, ETV5, EZH2, MCM6, FZD7, DTL, POLE2, ECM1, ASCC3, GINS1, RFC3, ZWINT, KIFBP, RRM1, TSPYL5, CHEK2,
TOP2A, CCNE2, NET1, GBP1, NUP98, RASA1, CSE1L, RRM2, HNRNPD, GALE, CBR3, KIF11, ENO1, SERPINB9, CDCA4, CCNF

Gene set: LJP005 HS578T 24H-PF-477736-0.37
